Gene list: BRD-A19500257_geldanamycin_MCF10A_3_h_10_um
Species: Homo sapiens
Database: Harmonizome dataset LINCS L1000 CMAP Signatures of Differentially Expressed Genes for Small Molecules
Set type: small molecule perturbation
Association: gene-small molecule associations by differential expression of gene following small molecule perturbation
Measurement: gene expression by L1000 assay

Increased expression (156):
FGG, KIF14, TNNT1, TCEAL9, IGL, P4HB, NIBAN1, PDE4DIP, HSPA13, PAPSS2, IGKV1-5, CD24, CD55, TENT5A, ASS1, NEAT1, HSPB1, SDF2L1, CLU, EFEMP1, MANF, IGLV1-40, MMP12, HSPB8, AARS1,
DNAJB1, SEC63, EDEM1, SPINK5, HSPH1, CRELD2, PPIB, IGKV3-20, TENT5C, COL1A2, SLC35B1, MAGT1, GNE, LXN, TGM2, DERL2, FKBP11, IGLV3-19, PDIA4, ITM2A, 1060P11.3, KCNJ2, DNAJB9, JMJD6, QPRT,
HYOU1, HMGCS1, SUCO, NUPR1, P4HA2, FOLR1, NEFL, CHAC1, TYMP, ASNS, IL6, GATA6, PLOD2, SERPINA3, ME1, POU2AF1, SQLE, GFPT1, JCHAIN, HSP90B1, UGDH, PLA2G2A, PDIA3, HSPA5, LIMCH1,
EIF2AK3, HERPUD1, SERPINH1, FCGBP, SLC2A10, IGLV2-23, PLK2, DDIT3, IGHM, HSPA1A, CD14, SCD, PAN2, FICD, STC2, ATF3, FADS1, SEL1L, HSPA8, IGKV4-1, GLRX, TGFBI, NUCB2, SERPINB4, DNAJC3,
DLK1, UCHL1, IER5, KCNK1, CAPN6, GPRC5B, SERP1, RNASE4, XBP1, SEC24D, HSPA2, TMEM176B, JUN, PHGDH, SLC33A1, MSMO1, TTN, HSPA6, CTSE, KDELR3, PSAP, PMAIP1, ALDH1A1, IGFBP5, ARHGEF2,
PIK3C2B, MATN2, IGHD, HMOX1, EXOSC4, DNAJB2, WARS1, CLEC2B, CBS, NSDHL, CXCL2, IGLL3P, SLC7A11, ABHD4, PYCR1, IGLJ3, H2BC8, ADCY7, TUBA1A, ARMCX3, SEL1L3, SERPINA1, SERPINB3, GUSBP11, BAG3,
MMP1, SPINK4, IGKC, RBP1, CYB561, COL5A2

Decreased expression (113):
- CD9 (CD9 molecule)
- F2RL1 (F2R like trypsin receptor 1)
- MT1X (metallothionein 1X)
- TF (transferrin)
- CHRDL1 (chordin like 1)
- SWAP70 (switching B cell complex subunit SWAP70)
- TKTL1 (transketolase like 1)
- ID1 (inhibitor of DNA binding 1)
- PXDN (peroxidasin)
- CTSS (cathepsin S)
- S100A8 (S100 calcium binding protein A8)
- ALDOB (aldolase, fructose-bisphosphate B)
- PRR15L (proline rich 15 like)
- UBE2E3 (ubiquitin conjugating enzyme E2 E3)
- EMP1 (epithelial membrane protein 1)
- MYC (MYC proto-oncogene, bHLH transcription factor)
- FOSL1 (FOS like 1, AP-1 transcription factor subunit)
- FABP4 (fatty acid binding protein 4)
- THBS1 (thrombospondin 1)
- JADE2 (jade family PHD finger 2)
- NOP56 (NOP56 ribonucleoprotein)
- ADIRF (adipogenesis regulatory factor)
- IER3 (immediate early response 3)
- RRS1 (regulator of ribosome synthesis 1)
- IGFBP1 (insulin like growth factor binding protein 1)
- FEZ1 (fasciculation and elongation protein zeta 1)
- PTGDS (prostaglandin D2 synthase)
- SELENOP (selenoprotein P)
- ITGB4 (integrin subunit beta 4)
- CHN1 (chimerin 1)
- TM4SF1 (transmembrane 4 L six family member 1)
- HOPX (HOP homeobox)
- TACSTD2 (tumor associated calcium signal transducer 2)
- DAPK1 (death associated protein kinase 1)
- MYOF (myoferlin)
- CXADR (CXADR cell adhesion molecule)
- ZFP36 (ZFP36 zinc finger CCCH-type)
- LGALS3 (galectin 3)
- PNO1 (partner of NOB1 homolog)
- HMGA2 (high mobility group AT-hook 2)
- PTMA (prothymosin alpha)
- ADRB2 (adrenoceptor beta 2)
- CCND1 (cyclin D1)
- AKAP12 (A-kinase anchoring protein 12)
- FRZB (frizzled related protein)
- ZBTB16 (zinc finger and BTB domain containing 16)
- SOX9 (SRY-box transcription factor 9)
- FDX1 (ferredoxin 1)
- DUSP4 (dual specificity phosphatase 4)
- KRT17 (keratin 17)
- SNRPB (small nuclear ribonucleoprotein polypeptides B and B1)
- FGFR3 (fibroblast growth factor receptor 3)
- ADO (2-aminoethanethiol dioxygenase)
- PRPF4 (pre-mRNA splicing tri-snRNP complex factor PRPF4)
- INAVA (innate immunity activator)
- HBB (hemoglobin subunit beta)
- PLAT (plasminogen activator, tissue type)
- SPARC (secreted protein acidic and cysteine rich)
- FKBP5 (FKBP prolyl isomerase 5)
- HES1 (hes family bHLH transcription factor 1)
- SDC4 (syndecan 4)
- EFNA1 (ephrin A1)
- TIPARP (TCDD inducible poly(ADP-ribose) polymerase)
- TFF1 (trefoil factor 1)
- AZGP1 (alpha-2-glycoprotein 1, zinc-binding)
- MAFF (MAF bZIP transcription factor F)
- CYTL1 (cytokine like 1)
- EGR1 (early growth response 1)
- ADM (adrenomedullin)
- PDGFRA (platelet derived growth factor receptor alpha)
- MRPL15 (mitochondrial ribosomal protein L15)
- MT1E (metallothionein 1E)
- POLR1C (RNA polymerase I and III subunit C)
- MAGEA3 (MAGE family member A3)
- TMSB15A (thymosin beta 15A)
- PDZK1 (PDZ domain containing 1)
- PDGFA (platelet derived growth factor subunit A)
- PFKP (phosphofructokinase, platelet)
- ANPEP (alanyl aminopeptidase, membrane)
- PTPN12 (protein tyrosine phosphatase non-receptor type 12)
- ITGA6 (integrin subunit alpha 6)
- F3 (coagulation factor III, tissue factor)
- CAV1 (caveolin 1)
- AREG (amphiregulin)
- RAMP1 (receptor activity modifying protein 1)
- ANXA4 (annexin A4)
- AKAP1 (A-kinase anchoring protein 1)
- TGFBR2 (transforming growth factor beta receptor 2)
- TSPAN8 (tetraspanin 8)
- CYBRD1 (cytochrome b reductase 1)
- IGF2BP3 (insulin like growth factor 2 mRNA binding protein 3)
- SCGB2A2 (secretoglobin family 2A member 2)
- NRN1 (neuritin 1)
- ETS2 (ETS proto-oncogene 2, transcription factor)
- HOXA10 (homeobox A10)
- SNAP25 (synaptosome associated protein 25)
- ARHGAP12 (Rho GTPase activating protein 12)
- EREG (epiregulin)
- EGR3 (early growth response 3)
- MGLL (monoglyceride lipase)
- EPCAM (epithelial cell adhesion molecule)
- PHLDA2 (pleckstrin homology like domain family A member 2)
- EGR2 (early growth response 2)
- DDX21 (DExD-box helicase 21)
- MT1H (metallothionein 1H)
- ZFP36L2 (ZFP36 like 2 zinc finger CCCH-type)
- SRPX (sushi repeat containing protein X-linked)
- WEE1 (WEE1 G2 checkpoint kinase)
- PCNA (proliferating cell nuclear antigen)
- ARHGDIB (Rho GDP dissociation inhibitor beta)
- MT2A (metallothionein 2A)
- ACTA2 (actin alpha 2, smooth muscle)
- IGFBP7 (insulin like growth factor binding protein 7)
